UBR7
Homo sapiens, CM4AI KOLF21J CRISPRi Gene Perturbation Atlas, Harmonizome

Up-regulated genes (245):
RPEL1, MRPL2, ZNF300, FOXR1, CAMK2A, CYB5R3, CYSLTR1, GPR22, PRR35, MDH1, EFL1, PPP1R3D, TAF9B, DKK4, NUP35, BATF, SBK2, SPEM1, STAM2, PCDHGB5, CYGB, GFRAL, GPR83, OXA1L, NFAM1,
FOXN1, WDR87, WNT16, COX8A, SOX10, NUPR1, SCML4, ADAM2, PSMA7, MTMR7, ABCG5, CSAG1, XCR1, HSD17B13, MAOB, EHF, OLIG3, TRIM55, SSX1, METTL21C, SCIN, CD5L, MFN2, SLC6A17, SLC38A8,
DMRT1, PAX3, WDR20, SULT6B1, C20orf204, TIMD4, EQTN, RIPK1, ADH1A, CYP4F12, SCNN1G, FAM240A, NPIPA8, DEFB131A, C7, LITAFD, RAB13, PLK5, C17orf113, TRPV6, SCGB3A1, NPM2, RUSC2, SLC5A1, FCER2,
DZANK1, GDA, PRSS33, F2, KLHL1, KL, MCHR2, PHF24, GALP, INHBA, CCDC83, PCDHA3, HSPA13, ZNF835, PTPN5, PTGDR2, ANKRD62, EIF2S3B, LRIT2, MAGEB17, SOAT2, TMPRSS13, OR12D2, ARL13A, MISFA,
FOXD1, CCDC87, CGA, OTOF, SAG, PARP3, OSGIN1, SPRED2, KCNK15, OR2A12, PDE7B, KATNBL1, FLNC, TRPA1, OXGR1, ADAM18, SHOX2, RAB7B, TPM1, GSDMC, CHRNA1, ZPLD1, CXCL1, CFAP141, LCN12,
PRR4, VN1R2, TSPAN19, NAT16, LPO, PAX9, CXCL2, UBE2D3, EXOC1L, ZACN, TCERG1L, KLF7, ACTR3, SIGLEC9, TFPI2, ZNF217, SFTPB, OR6F1, DGCR6, MYCT1, MLH1, TMEM176B, SMR3B, RASAL3, OR2AG1,
RANGAP1, ALDH3A1, CELSR2, FGF23, FBXO38, TAOK3, SCGN, ETF1, TNFSF14, NOTCH2NLR, CASQ1, TMEM238, PXT1, ACSM5, ANKRD30B, ZNF560, ZNF264, APOC4, GPC6, COMMD8, UBE2C, MYCL, KRTAP13-4, MAP1LC3C, PRAM1,
PRB1, SLFN12L, PRAP1, WNT4, GLIPR2, OR2A25, TSHZ1, LIPJ, SLC9A4, CLN8, FAM9C, PEX11A, COX6A2, TCIM, SGCA, RIPK3, RIT2, FDXACB1, HCRTR1, INSIG2, CD19, GOLGA6B, KLF1, LY86, LYZL1,
OR52P1, APOA5, P2RX2, ANKRD53, BBS12, C6, C1orf185, ASB12, EIF2B2, MROH5, CSF1R, DUSP9, ZNF700, KLF5, COQ6, ACP4, PLEKHS1, ZNF763, MAP3K7CL, RDH16, PEAR1, ESM1, FPR2, CYP2A6, CES5A,
NDUFAF2, IL17REL, NUAK2, MS4A13, CPA4, CRISPLD1, HBG2, CFAP107, CACNG3, TLR8, NHERF4, SLC22A7, CD6, HTRA4, VSTM2L, APOBEC1, KLHL10, MUCL3, OR10G3, IGFBP5
